Organism: Homo sapiens
Source: Enrichr library LINCS L1000 Chem Pert
Set type: genes differentially expressed after treatment with a drug or compound
Resource: https://clue.io/

Up-regulated or higher (77):
- RASGRF1 (Ras protein specific guanine nucleotide releasing factor 1)
- HTR5A (5-hydroxytryptamine receptor 5A)
- ADH5 (alcohol dehydrogenase 5 (class III), chi polypeptide)
- TAF1A (TATA-box binding protein associated factor, RNA polymerase I subunit A)
- CCR9 (C-C motif chemokine receptor 9)
- RASA1 (RAS p21 protein activator 1)
- CA4 (carbonic anhydrase 4)
- FERMT2 (FERM domain containing kindlin 2)
- PROS1 (protein S)
- ADRA2A (adrenoceptor alpha 2A)
- ABCA1 (ATP binding cassette subfamily A member 1)
- RAD50 (RAD50 double strand break repair protein)
- ATP2C1 (ATPase secretory pathway Ca2+ transporting 1)
- IL6ST (interleukin 6 cytokine family signal transducer)
- GABRB3 (gamma-aminobutyric acid type A receptor subunit beta3)
- RREB1 (ras responsive element binding protein 1)
- RPA1 (replication protein A1)
- CACNG4 (calcium voltage-gated channel auxiliary subunit gamma 4)
- FBXL12 (F-box and leucine rich repeat protein 12)
- ABAT (4-aminobutyrate aminotransferase)
- DPYSL3 (dihydropyrimidinase like 3)
- EBP (EBP cholestenol delta-isomerase)
- IGHM (immunoglobulin heavy constant mu)
- CCDC59 (coiled-coil domain containing 59)
- MYO1F (myosin IF)
- NFIL3 (nuclear factor, interleukin 3 regulated)
- ADRA2B (adrenoceptor alpha 2B)
- CDC14B (cell division cycle 14B)
- CDKN2A (cyclin dependent kinase inhibitor 2A)
- PRKAR1B (protein kinase cAMP-dependent type I regulatory subunit beta)
- CELF3 (CUGBP Elav-like family member 3)
- ZNF132 (zinc finger protein 132)
- BTBD2 (BTB domain containing 2)
- ATP6V0E2 (ATPase H+ transporting V0 subunit e2)
- NFIB (nuclear factor I B)
- NPHP4 (nephrocystin 4)
- GUF1 (GTP binding elongation factor GUF1)
- NPEPL1 (aminopeptidase like 1)
- NCKAP1 (NCK associated protein 1)
- CACNG5 (calcium voltage-gated channel auxiliary subunit gamma 5)
- APMAP (adipocyte plasma membrane associated protein)
- AGPAT1 (1-acylglycerol-3-phosphate O-acyltransferase 1)
- GOLGA2 (golgin A2)
- CBLL1 (Cbl proto-oncogene like 1)
- CDH3 (cadherin 3)
- ACSBG1 (acyl-CoA synthetase bubblegum family member 1)
- PRKAR1A (protein kinase cAMP-dependent type I regulatory subunit alpha)
- CORO1A (coronin 1A)
- DYNLT1 (dynein light chain Tctex-type 1)
- ASRGL1 (asparaginase and isoaspartyl peptidase 1)
- TRIM13 (tripartite motif containing 13)
- ASMTL (acetylserotonin O-methyltransferase like)
- KCNK5 (potassium two pore domain channel subfamily K member 5)
- EIF1AX (eukaryotic translation initiation factor 1A X-linked)
- LOXL3 (lysyl oxidase like 3)
- COPZ2 (coat protein complex I subunit zeta 2)
- REEP4 (receptor accessory protein 4)
- CCND2 (cyclin D2)
- EHMT1 (euchromatic histone lysine methyltransferase 1)
- ADAM17 (ADAM metallopeptidase domain 17)
- GOLGA1 (golgin A1)
- ITPR1 (inositol 1,4,5-trisphosphate receptor type 1)
- ESR1 (estrogen receptor 1)
- CCNH (cyclin H)
- SMNDC1 (survival motor neuron domain containing 1)
- ACTB (actin beta)
- C1QA (complement C1q A chain)
- SPAG7 (sperm associated antigen 7)
- DPYSL4 (dihydropyrimidinase like 4)
- PTK2B (protein tyrosine kinase 2 beta)
- COPZ1 (coat protein complex I subunit zeta 1)
- CEP76 (centrosomal protein 76)
- PKP3 (plakophilin 3)
- POU5F1P4 (POU class 5 homeobox 1 pseudogene 4)
- H2BC4 (H2B clustered histone 4)
- ADRB3 (adrenoceptor beta 3)
- C2CD5 (C2 calcium dependent domain containing 5)

Down-regulated or lower (61):
- NTRK2 (neurotrophic receptor tyrosine kinase 2)
- DLK1 (delta like non-canonical Notch ligand 1)
- MELK (maternal embryonic leucine zipper kinase)
- NUP188 (nucleoporin 188)
- CTNNA1 (catenin alpha 1)
- TUBB6 (tubulin beta 6 class V)
- ADAMTS8 (ADAM metallopeptidase with thrombospondin type 1 motif 8)
- RAB3GAP1 (RAB3 GTPase activating protein catalytic subunit 1)
- FOLH1 (folate hydrolase 1)
- BZW1 (basic leucine zipper and W2 domains 1)
- EED (embryonic ectoderm development)
- AGXT (alanine--glyoxylate aminotransferase)
- PNKP (polynucleotide kinase 3'-phosphatase)
- HIKESHI (heat shock protein nuclear import factor hikeshi)
- CXCR4 (C-X-C motif chemokine receptor 4)
- FAM234B (family with sequence similarity 234 member B)
- DDX19A (DEAD-box helicase 19A)
- PRY (PTPN13 like Y-linked)
- MIS18A (MIS18 kinetochore protein A)
- SERPINA6 (serpin family A member 6)
- PPP1R17 (protein phosphatase 1 regulatory subunit 17)
- IGSF3 (immunoglobulin superfamily member 3)
- KCNS3 (potassium voltage-gated channel modifier subfamily S member 3)
- LMX1B (LIM homeobox transcription factor 1 beta)
- SRCAP (Snf2 related CREBBP activator protein)
- ANXA11 (annexin A11)
- ASGR1 (asialoglycoprotein receptor 1)
- GOLGB1 (golgin B1)
- CD86 (CD86 molecule)
- NRG1 (neuregulin 1)
- KHDRBS3 (KH RNA binding domain containing, signal transduction associated 3)
- ANK2 (ankyrin 2)
- FCER1G (Fc epsilon receptor Ig)
- HSPH1 (heat shock protein family H (Hsp110) member 1)
- LDAH (lipid droplet associated hydrolase)
- CYLD (CYLD lysine 63 deubiquitinase)
- XK (X-linked Kx blood group antigen, Kell and VPS13A binding protein)
- CCND3 (cyclin D3)
- BCL2 (BCL2 apoptosis regulator)
- PRLH (prolactin releasing hormone)
- BDH2 (3-hydroxybutyrate dehydrogenase 2)
- ZNF586 (zinc finger protein 586)
- YWHAE (tyrosine 3-monooxygenase/tryptophan 5-monooxygenase activation protein epsilon)
- ARHGEF7 (Rho guanine nucleotide exchange factor 7)
- FAR2 (fatty acyl-CoA reductase 2)
- HROB (homologous recombination factor with OB-fold)
- TIMP2 (TIMP metallopeptidase inhibitor 2)
- COL18A1 (collagen type XVIII alpha 1 chain)
- ACAT1 (acetyl-CoA acetyltransferase 1)
- CDK17 (cyclin dependent kinase 17)
- BAX (BCL2 associated X, apoptosis regulator)
- BCR (BCR activator of RhoGEF and GTPase)
- PYY (peptide YY)
- KLHL21 (kelch like family member 21)
- CD7 (CD7 molecule)
- KAT7 (lysine acetyltransferase 7)
- CEP85 (centrosomal protein 85)
- MTCL1 (microtubule crosslinking factor 1)
- JADE2 (jade family PHD finger 2)
- CREBL2 (cAMP responsive element binding protein like 2)
- DAXX (death domain associated protein)

Gene list: CPC013 MCF7 6H-BRD-K72451865-10.0
